# NEK6

Organism: Homo sapiens
Source: Harmonizome dataset LINCS L1000 CMAP CRISPR Knockout Consensus Signatures
Set type: gene perturbation
Association: gene-gene associations by differential expression of gene A following perturbation of gene B
Measurement: gene expression by L1000 assay

NIMA-related kinase 6. The protein encoded by this gene is a kinase required for progression through the metaphase portion of mitosis. Inhibition of the encoded protein can lead to apoptosis. This protein also can enhance tumorigenesis by suppressing tumor cell senescence. Several transcript variants encoding a few different isoforms have been found for this gene. [provided by RefSeq, Oct 2011] (NCBI Entrez Gene Database, 10783)

Increased expression (249):
SCGB2A1, CXADR, MAGEA3, SPRR1B, RIPK4, SERPINB2, S100A9, ADAM10, DEFB1, CSTA, APOA2, MSX1, KRT6A, NCK1, SPINK5, TM4SF1, NRN1, GNAS, KRT5, F2RL1, MT1E, EXT1, GABRP, S100A8, AGPS,
SLPI, MYO1B, AHSG, S100A14, HSPA1A, KRT6B, PPL, KYNU, ETS2, EPB41L4B, KLK10, HSD17B2, AKR1B10, APOA1, APOB, TTR, CLCA4, DUSP2, EMP1, FOLR1, NDC1, RPS5, KLK5, FGB, PPP1R15A,
LY6D, PMAIP1, SCD5, SERPINB5, BTG3, OPHN1, CD99, CEACAM6, IFI44L, WFDC2, KDM5D, DSP, MAGEA12, DERA, KRT16, SERPINB1, DCK, ETHE1, TRAM1, GARS1, FGA, ADA, H1-10, RAB25, CLEC2B,
OXA1L, STC1, SERPINB3, GSR, TENT5A, PEG10, TUBB2A, ELP1, ERAP2, MAL, PSMD10, BTG1, TRAF3IP2, CPS1, EYA2, SINHCAF, ELANE, ITGA6, ANXA2P2, SPRR1A, KRT14, STK24, VSNL1, MAGEA1, ADH1C,
EXOC5, ESRP1, EDN3, DSG3, SPRR3, MRPS30, CLDN7, ITIH2, MT1G, TMPRSS4, RAB11FIP1, YBX3, SLCO1B3, SRSF1, DHRS7, HIPK3, TFPI2, ATP1B3, HOXB7, SYNCRIP, RPS4Y1, NMU, FGG, MBD2, SERPINB9,
ALDH3A2, ZNF207, PERP, APOH, C4BPA, CDH1, EIF1AY, PI3, CFAP20, S100A7, XPO7, DAD1, CHAC1, FOXG1, KLK7, RPL35, ID1, FABP1, SLC6A15, CDC42SE1, CFI, ACTB, MVP, CAPRIN1, SPRR2B,
TYR, UGT2B4, APOC3, TCTN2, ID3, COL4A6, MET, RAB5C, USP9Y, AK2, TGFBI, DHRS3, NEAT1, EIF5, MED6, CD55, CFTR, PON3, TAF10, PRTN3, KCNJ2, C3, STMN2, EDNRB, CXCL5,
KLF4, CP, ADAMDEC1, AHNAK, RPL29, ADH5, MAP2K6, HNRNPA0, MCM2, NMB, PITX1, EIF3F, HPRT1, DNAJC15, TMOD3, MED1, RBBP4, SCARB2, PNN, H1-0, ATF4, TACSTD2, PUM1, EI24, SAA4,
ANG, PHOX2B, PPP2CB, MTUS1, ABHD17B, ADAMTS1, CREG1, DSC2, TTC17, KPNA4, SET, LGALS13, SCAMP1, CDC42, SLC6A14, REEP5, CRP, LGALS4, PSMB8, GOLT1B, SLC1A1, PUF60, BEX1, TMEM230, DDX3Y,
SST, SOX4, SERPIND1, FZD6, FCGBP, YWHAH, WDR1, HLA-B, DLAT, PPP6C, RSL1D1, SLC27A2, SLC7A11, PMEL, TYRP1, SCEL, TCF4, P4HA2, PCK1, KLF5, MRPL18, RPL8, ODAM, MPZL2

Decreased expression (250):
TXNDC9 CEP15 AZGP1 AMIGO2 IGFBP5 BGN COMP STK10 KRT23 CPA3 TARP MGP CYP1B1 SFRP4 SEMA3C PDLIM3 TRIB2 VCAM1 THBS4 SLC6A8 SCUBE2 CCL5 NEFH GSTM3 RTN2
SULF1 IGFBP4 PLIN2 LPCAT1 TBC1D31 ALDH7A1 RHOB THY1 NBL1 FBLN1 CRISPLD2 SORBS1 SERPINE2 PRKAR2B NIBAN1 TSPYL5 G0S2 ELN MSMB PENK DDAH1 GUCY1A1 ABAT PTGIS PRKACB
LYZ NPAS2 FBP1 PCP4 LIMCH1 PDE10A PDE4A PHTF2 FXYD6 OSBPL8 ITGAV ISYNA1 COL11A1 VEGFA CLU S100P NR2F2 BPHL IL7R TAPBP MB ALOX15B H2AZ2 AKR7A3 APPBP2
INHBA TIMP1 DUSP3 CDH11 SUB1 BNIP3L PAPSS2 PCSK1N FCGR2B AEBP1 NTRK2 TNNT1 TAGLN CDC42EP3 SMC1A MICU2 CDK17 ACP5 FASN DHRS2 BRD4 PTPRD GALNT10 COL16A1 PLAAT3
GMPR SCRG1 THBS1 ANK2 CCN2 CCNA2 SPARCL1 ABCC4 PTK2 NQO2 NACC2 COL14A1 TYROBP ANKRD36 SLC5A6 NINJ2 RRM2 PDZK1IP1 PDGFC LUM ARMCX1 IQCE TRIM8 SERPINB8 LIPT1
EFHD1 PLAAT4 PAK1IP1 DES GALNT11 TRPS1 DACT1 CTSW TMX4 PDLIM5 NKG7 NR2F1 MTCL1 GSTT2 NDNF ADAM9 CAPG ALOX5 MINK1 XIC HMGCS2 FERMT2 RHOBTB1 TDP2 CRIP2
SLC24A3 PDPK1 WWC3 NUAK1 SEPTIN10 ISLR DMTF1 SRGN NUSAP1 DACH1 VDAC1 PLN NPTX2 TEX30 FCGR2A TMEM131 SOX9 MYBPC1 DLK1 ANXA6 RAB20 CD300A TNFSF13B NXN NAMPT
TTC39A EDNRA TSPAN5 NCAM1 KCNJ16 QKI MYBL1 PRKAR1A ARHGAP29 ID4 ZBTB18 AQP1 TIMM17B POMZP3 DAB2 TBL1X KCND3 IFNAR1 ADCY9 PIP TMT1A CYTIP EEF1A2 CAMSAP2 BCAT2
FCGR3B ZCCHC24 LXN CUX2 SLC38A1 WT1 PTP4A3 ALDH4A1 GCC2 ZFPM2 CPVL MGLL IL10RA SH3BGRL RXRA VWF TCEAL2 TST SDC1 MYL1 SPOCK1 WASF1 CTSK HOXC10 CRY1
WASHC4 PKP4 SOBP SPART FARP1 FHL1 FKBP4 MICAL2 HMGB3 SYNM ALDH2 TRAF5 APOBEC3G FBN2 EFR3A HSPB8 PDGFRL HS2ST1 LMO3 PGAM1 TBC1D9 RPRD2 NFASC ACSL1 SCAMP4

Link: https://ncbi.nlm.nih.gov/gene/10783
